Gene set: Human meniscus 28 years vs 47 years GSE45233 aging:208
Species: Homo sapiens
Database: Enrichr library Aging Perturbations from GEO
Study: GSE45233
Set type: genes differentially expressed between older and younger samples
Resource: http://www.ncbi.nlm.nih.gov/geo/

Up-regulated or higher (314):
ACTA2, ACTB, ACTG1, ACTG2, AHCY, AIMP2, AKR7A2, ALOX5AP, ANAPC13, ANXA5, AP2S1, APCDD1L, APEX1, ARF4, ARHGDIB, ARPC5, ATOX1, ATP5F1A, ATP5F1B, ATP5F1EP2, ATP5MF, ATP5PB, ATP5PD, ATP6V1G1, BASP1,
BRI3, BTF3, BUD31, C1QB, C1QBP, C1QC, CALM2, CAMK2N1, CAP1, CAPZA2, CAPZB, CAVIN3, CCN5, CD14, CD248, CD74, CD99, CDH11, CDK2AP1, CDKN1A, CEMIP, CFL1, CHURC1, CIB1, CKLF,
CLIC1, CMC2, CNN3, COL1A1, COL1A2, COL3A1, COL4A1, COL6A3, COMMD1, COMMD3, COMMD7, COX4I1, COX5A, COX6C, COX7A2L, COX8A, COXFA4, CRABP2, CRIP1, CSF1R, CSRP1, CTHRC1, CTSB, CTSK, CUTA,
CXCL12, CYBA, CYC1, DDT, DDX39A, DECR1, DERA, DNAJC8, DRAP1, DSG2, DUSP23, DYNLL1, EBNA1BP2, EEF1B2, EEF1G, EIF3I, EIF4A1, EIF4E2, EIF4G2, ELOB, FNDC1, FSCN1, FTL, GAPDH, GHITM,
GJA1, GJB2, GLRX5, GPX1, GPX4, GPX7, GSTO1, GSTP1, GTF3A, GUK1, H2AZ1, H3-3A, H4C3, HBA1, HBA2, HBB, HIGD2A, HINT1, HLA-DMA, HLA-DMB, HLA-DPA1, HLA-DRA, HLA-DRB1, HLA-DRB4, HLA-DRB5,
HMGN1, HSPA8, IAH1, ID3, IFI27, IFI6, IFITM2, IFITM3, ILF2, IMPDH2, ISG15, ITGB2, JTB, KDELR2, KDELR3, LAMTOR2, LGALS1, LIPA, LMO4, LOC645166, LSM1, LSM2, LXN, LY6E, MARCKS,
MCUB, MDH2, MGST3, MIF, MMP3, MRPL23, MRPL36, MRPS15, MS4A6A, MX1, MYL12A, MYL12B, MYL6, NDUFA12, NDUFA2, NDUFAB1, NDUFB11, NDUFB2, NDUFB5, NDUFB7, NDUFB8, NDUFS3, NDUFS8, NDUFV2, NEDD8,
NME1, NME4, NREP, NT5DC2, OAZ1, OST4, PCOLCE, PET100, PFN1, PHPT1, PIGY, PJA2, PLAU, PLGRKT, PLIN3, POLE4, POLR2F, POLR2G, POSTN, POTEF, PPP1CC, PPP1R14B, PPP2R1A, PRDX1, PRDX4,
PRDX5, PSMA4, PSMA5, PSMA6, PSMB1, PSMB10, PSMB3, PSMB5, PSMB6, PTTG1, PUF60, QARS, RAB5IF, RACK1, RALA, RAN, RARS1, RCN1, RHOA, RHOBTB3, RHOC, RNASE1, RNASET2, ROMO1, RPL10A,
RPL11, RPL13A, RPL13AP3, RPL14, RPL18, RPL18A, RPL19, RPL19P12, RPL27, RPL35, RPL36, RPL38, RPL41, RPL6, RPL8, RPS12, RPS14, RPS15, RPS16, RPS18, RPS19, RPS2, RPS20, RPS26P11, RPS27L,
RPS29, RPS3, RPS3A, RPS4Y1, RPS5, RPS8, RPSA, RPSAP9, S100A10, S100A16, S100A4, S100A6, SAE1, SEC13, SELENOM, SERF2, SERPINF1, SF3B5, SH3BGRL3, SLC25A5, SNRPB, SNRPD2, SNRPG, SPOCK1, SRP9,
SRSF2, SS18L2, STOML2, SUMO3, TAGLN, TAGLN2, TFG, THBS2, THOC7, THY1, TMED3, TMEM119, TMEM14C, TMEM158, TMEM230, TMSB10, TPM1, TPM2, TSPO, TUBA1A, TUBA1B, TUBA1C, TUBB, TUBB3, TXN,
TXNIP, TYROBP, UBB, UQCC2, UQCRFS1, UQCRQ, VAMP8, VDAC3, VIM, VMP1, YBX1, YWHAH, YWHAQ, ZNHIT1

Down-regulated or lower (286):
A2M ABI3BP ACVR1 ADGRG2 ADIRF ADM ADTRP AEBP1 AHNAK AKR1C2 AKR1C4 ALKBH5 AMTN ANGPTL2 ANGPTL4 ANGPTL5 ANGPTL7 ANKRD37 ANTXR1 ANXA2P2 ARL6IP5 ASAP2 ATP2B4 AUTS2 AXL
BCAT1 BCL6 BHLHE40 BNIP3 BTG1 C10orf105 C1QTNF5 C5orf15 CA5B CADM1 CALM1 CCN1 CCN2 CCND1 CCND2 CCNI CCPG1 CCR6 CD24 CD55 CD81 CDO1 CEBPB CEBPD CHAD
CHD9 CHI3L1 CHI3L2 CHST3 CHSY1 CILP CLEC3B CNIH1 COBLL1 COL15A1 COL2A1 COL5A2 COL6A1 COLEC12 COLGALT2 COMP COPA COX7A1 COXFA4L2 CPNE3 CREB3L2 CRISPLD2 CRLF1 CRTAC1 CRYAB
CSPG4 CST3 CXXC5 CYBRD1 CYP26B1 DAB2 DCN DDIT4 DDIT4L DDR2 DEPP1 DIO2 DKK3 DPT DPYSL2 DPYSL3 DUSP1 ECRG4 EGR1 EMP1 ENO1 ERAP2 ERRFI1 ESYT2 EZR
F2R F5 FARSB FGFBP2 FHL1 FLNB FMOD FNDC3B FOXC1 FSTL1 FXYD6 GALNT18 GAS1 GBE1 GBP2 GJC1 GLTP GPX3 H19 H3-3B HILPDA HSP90B1 ID2 IER3 IGFBP5
IGFBP6 IGFBP7 IL11 IL13RA1 ITGA10 ITGB5 ITM2B ITM2C ITPK1-AS1 ITPR3 IVNS1ABP JUND KIF13B KLF6 KLF9 LAMP1 LDHA LIMCH1 LITAF LOC283070 LPP LRRC74BNL LRRFIP1 LTBP2 LUM
MAFB MALL MAMDC2 MFGE8 MGP MIA MIR100HG MT1A MT1E MT1G MT1M MT1X MT2A MXRA5 MYADM NBPF9 NDP NDRG1 NFIX NFKBIA NFKBIZ NIBAN1 NPC2 NT5E NUCB1
OAF OGN P3H2 PAM PAPSS2 PCOLCE2 PDCD7 PDE4C PDK3 PFKFB3 PFKP PGK1 PGM1 PIEZO1 PLOD2 PMEPA1 PMP22 PPP1R3C PRELP PRG4 PROCR PTGES PTGS2 PXYLP1 RAI14
RAMP2-AS1 RCAN1 RETREG1 RFTN2 RGCC RPL15 RPL30 RPL35A RPL37A RPS23 RPS25 RPS27A RPS4X SBSPON SCARA3 SCARB2 SCD SCRG1 SEPTIN9 SERINC1 SERPINA1 SERPINA3 SERPINA5 SERPINE1 SERPINE2
SERTAD2 SERTAD4 SGK1 SH3PXD2A SIPA1L2 SLC16A12 SLC16A3 SLC20A1 SLC29A1 SLC2A1 SLC2A3 SLC39A14 SLC9D1 SMIM14 SMOC2 SNORD3A SNORD3C SNORD3D SOD1 SOX9 SPON1 SQSTM1 SRPX2 SRSF4 SRSF5
STT3A SUN2 TCEAL2 TCEAL3 TENT5A TGFBR3 THBS4 TIMP1 TIMP2 TIMP3 TIMP4 TM4SF1 TMBIM1 TMED10P1 TMEM43 TMEM59 TMEM87A TNC TNFAIP6 TNFRSF11B TNS3 TPR TPT1 TRAM1 TSC22D1
TSC22D3 VASN VCAN VEZF1 WBP2 YBX3 ZBTB20 ZFP36 ZMIZ1 ZNF14 ZNF395
